Set: Ispinesib
Species: Homo sapiens
Database: Enrichr library Proteomics Drug Atlas 2023
Set type: proteins whose abundance changes after treatment with a compound
Resource: https://www.nature.com/articles/s41587-022-01539-0

Up-regulated or higher (149):
- CTSV (cathepsin V)
- NDFIP2 (Nedd4 family interacting protein 2)
- INHBA (inhibin subunit beta A)
- PCSK9 (proprotein convertase subtilisin/kexin type 9)
- NDFIP1 (Nedd4 family interacting protein 1)
- METAP2 (methionyl aminopeptidase 2)
- ALDH1L2 (aldehyde dehydrogenase 1 family member L2)
- KIF2C (kinesin family member 2C)
- AURKA (aurora kinase A)
- TRANK1 (tetratricopeptide repeat and ankyrin repeat containing 1)
- CMBL (carboxymethylenebutenolidase homolog)
- PRC1 (protein regulator of cytokinesis 1)
- PLA2G12A (phospholipase A2 group XIIA)
- BBS9 (Bardet-Biedl syndrome 9)
- F2 (coagulation factor II, thrombin)
- KIF20A (kinesin family member 20A)
- CAVIN2 (caveolae associated protein 2)
- LAPTM4A (lysosomal protein transmembrane 4 alpha)
- PIGW (phosphatidylinositol glycan anchor biosynthesis class W)
- PSRC1 (proline and serine rich coiled-coil 1)
- PAH (phenylalanine hydroxylase)
- SBNO2 (strawberry notch homolog 2)
- MORF4L2 (mortality factor 4 like 2)
- DBI (diazepam binding inhibitor, acyl-CoA binding protein)
- ABCA12 (ATP binding cassette subfamily A member 12)
- PTTG1IP (PTTG1 interacting protein)
- SUV39H1 (SUV39H1 histone lysine methyltransferase)
- F10 (coagulation factor X)
- CENPF (centromere protein F)
- PRG4 (proteoglycan 4)
- HNRNPU (heterogeneous nuclear ribonucleoprotein U)
- KIF18A (kinesin family member 18A)
- APOE (apolipoprotein E)
- PARP8 (poly(ADP-ribose) polymerase family member 8)
- GPHRA (golgi pH regulator A)
- PER2 (period circadian regulator 2)
- RALGAPA2 (Ral GTPase activating protein catalytic subunit alpha 2)
- LGALS3BP (galectin 3 binding protein)
- KMT5A (lysine methyltransferase 5A)
- SERPING1 (serpin family G member 1)
- RNF149 (ring finger protein 149)
- PSAP (prosaposin)
- QSOX1 (quiescin sulfhydryl oxidase 1)
- IFIT1 (interferon induced protein with tetratricopeptide repeats 1)
- KNL1 (kinetochore scaffold 1)
- PCLO (piccolo presynaptic cytomatrix protein)
- RNASE4 (ribonuclease A family member 4)
- ELOVL6 (ELOVL fatty acid elongase 6)
- TP53 (tumor protein p53)
- TOP2A (DNA topoisomerase II alpha)
- TIMP3 (TIMP metallopeptidase inhibitor 3)
- FN1 (fibronectin 1)
- CYP1A1 (cytochrome P450 family 1 subfamily A member 1)
- SUB1 (SUB1 regulator of transcription)
- MFGE8 (milk fat globule EGF and factor V/VIII domain containing)
- GSTM5 (glutathione S-transferase mu 5)
- GSTA1 (glutathione S-transferase alpha 1)
- AURKB (aurora kinase B)
- TSPAN4 (tetraspanin 4)
- CCNI (cyclin I)
- PLK1 (polo like kinase 1)
- FHL1 (four and a half LIM domains 1)
- IGFBP3 (insulin like growth factor binding protein 3)
- TIMP1 (TIMP metallopeptidase inhibitor 1)
- ITM2B (integral membrane protein 2B)
- TIMP2 (TIMP metallopeptidase inhibitor 2)
- RBMX2 (RNA binding motif protein X-linked 2)
- CKAP2 (cytoskeleton associated protein 2)
- RCE1 (Ras converting CAAX endopeptidase 1)
- GAS2L3 (growth arrest specific 2 like 3)
- ESPL1 (extra spindle pole bodies like 1, separase)
- DNAH9 (dynein axonemal heavy chain 9)
- PIMREG (PICALM interacting mitotic regulator)
- ARL6IP1 (ARL6 interacting reticulophagy regulator 1)
- USH2A (usherin)
- PCMTD1 (protein-L-isoaspartate (D-aspartate) O-methyltransferase domain containing 1)
- UROC1 (urocanate hydratase 1)
- TPX2 (TPX2 microtubule nucleation factor)
- VTN (vitronectin)
- BRD9 (bromodomain containing 9)
- KIF11 (kinesin family member 11)
- NUSAP1 (nucleolar and spindle associated protein 1)
- PLEK (pleckstrin)
- CPN1 (carboxypeptidase N subunit 1)
- ALDH8A1 (aldehyde dehydrogenase 8 family member A1)
- CAB39L (calcium binding protein 39 like)
- UBE2S (ubiquitin conjugating enzyme E2 S)
- CDT1 (chromatin licensing and DNA replication factor 1)
- HJURP (Holliday junction recognition protein)
- THBS1 (thrombospondin 1)
- SHCBP1 (SHC binding and spindle associated 1)
- CCN2 (cellular communication network factor 2)
- SGO2 (shugoshin 2)
- INCENP (inner centromere protein)
- BHMT (betaine--homocysteine S-methyltransferase)
- IGFBP6 (insulin like growth factor binding protein 6)
- SERPINI1 (serpin family I member 1)
- ADIRF (adipogenesis regulatory factor)
- ADAMTS7 (ADAM metallopeptidase with thrombospondin type 1 motif 7)
- STC2 (stanniocalcin 2)
- ASPM (assembly factor for spindle microtubules)
- C7 (complement C7)
- KDELR1 (KDEL endoplasmic reticulum protein retention receptor 1)
- HBA1 (hemoglobin subunit alpha 1)
- COL1A1 (collagen type I alpha 1 chain)
- DLGAP5 (DLG associated protein 5)
- DDX46 (DEAD-box helicase 46)
- IGFBP2 (insulin like growth factor binding protein 2)
- DNAH2 (dynein axonemal heavy chain 2)
- PRR11 (proline rich 11)
- ABHD18 (abhydrolase domain containing 18)
- ZNF776 (zinc finger protein 776)
- SHQ1 (SHQ1, H/ACA ribonucleoprotein assembly factor)
- KIF23 (kinesin family member 23)
- SPINT2 (serine peptidase inhibitor, Kunitz type 2)
- ZNF669 (zinc finger protein 669)
- HIPK2 (homeodomain interacting protein kinase 2)
- PPP1R3D (protein phosphatase 1 regulatory subunit 3D)
- DMGDH (dimethylglycine dehydrogenase)
- RPP25 (ribonuclease P/MRP subunit p25)
- LTBR (lymphotoxin beta receptor)
- ESYT2 (extended synaptotagmin 2)
- TTC7A (tetratricopeptide repeat domain 7A)
- CST3 (cystatin C)
- IGFBP5 (insulin like growth factor binding protein 5)
- RACGAP1 (Rac GTPase activating protein 1)
- TK1 (thymidine kinase 1)
- KIFC1 (kinesin family member C1)
- HSBP1 (heat shock factor binding protein 1)
- C1QTNF3 (C1q and TNF related 3)
- TINAGL1 (tubulointerstitial nephritis antigen like 1)
- F5 (coagulation factor V)
- CST6 (cystatin E/M)
- CTSL (cathepsin L)
- BNIP2 (BCL2 interacting protein 2)
- ANLN (anillin, actin binding protein)
- SMTN (smoothelin)
- GRN (granulin precursor)
- ECT2 (epithelial cell transforming 2)
- RGS3 (regulator of G protein signaling 3)
- CDCA8 (cell division cycle associated 8)
- RGN (regucalcin)
- STK17B (serine/threonine kinase 17b)
- GTSE1 (G2 and S-phase expressed 1)
- C5 (complement C5)
- SERPINE2 (serpin family E member 2)
- AURKAIP1 (aurora kinase A interacting protein 1)
- CDCA2 (cell division cycle associated 2)
- BIRC5 (baculoviral IAP repeat containing 5)

Down-regulated or lower (147):
- ALKBH5 (alkB homolog 5, RNA demethylase)
- ANKRD12 (ankyrin repeat domain 12)
- ASF1B (anti-silencing function 1B histone chaperone)
- ASNSD1 (asparagine synthetase domain containing 1)
- ATAD2 (ATPase family AAA domain containing 2)
- ATF6B (activating transcription factor 6 beta)
- AZIN1 (antizyme inhibitor 1)
- BMS1 (BMS1 ribosome biogenesis factor)
- BTN2A1 (butyrophilin subfamily 2 member A1)
- CBY1 (chibby 1, beta catenin antagonist)
- CCDC137 (coiled-coil domain containing 137)
- CCDC59 (coiled-coil domain containing 59)
- CCDC71 (coiled-coil domain containing 71)
- CCNA2 (cyclin A2)
- CCNE1 (cyclin E1)
- CCNE2 (cyclin E2)
- CDC25B (cell division cycle 25B)
- CEP78 (centrosomal protein 78)
- CHAC1 (ChaC glutathione specific gamma-glutamylcyclotransferase 1)
- CIRSR (corepressor of RBPJ and splicing regulator)
- CLSPN (claspin)
- CMAS (cytidine monophosphate N-acetylneuraminic acid synthetase)
- CYP24A1 (cytochrome P450 family 24 subfamily A member 1)
- DCAF13 (DDB1 and CUL4 associated factor 13)
- DDX10 (DEAD-box helicase 10)
- DDX49 (DEAD-box helicase 49)
- DDX52 (DExD-box helicase 52)
- DDX56 (DEAD-box helicase 56)
- DGKD (diacylglycerol kinase delta)
- DHX37 (DEAH-box helicase 37)
- DUOX1 (dual oxidase 1)
- DUSP11 (dual specificity phosphatase 11)
- DUSP6 (dual specificity phosphatase 6)
- DYRK2 (dual specificity tyrosine phosphorylation regulated kinase 2)
- E2F7 (E2F transcription factor 7)
- EHBP1 (EH domain binding protein 1)
- ESCO2 (establishment of sister chromatid cohesion N-acetyltransferase 2)
- ETS1 (ETS proto-oncogene 1, transcription factor)
- EVPL (envoplakin)
- EXO1 (exonuclease 1)
- FAM110A (family with sequence similarity 110 member A)
- FBXO5 (F-box protein 5)
- FCF1 (FCF1 rRNA-processing protein)
- FNDC3B (fibronectin type III domain containing 3B)
- FNIP1 (folliculin interacting protein 1)
- FYTTD1 (forty-two-three domain containing 1)
- GBF1 (golgi brefeldin A resistant guanine nucleotide exchange factor 1)
- GLI2 (GLI family zinc finger 2)
- HIF1A (hypoxia inducible factor 1 subunit alpha)
- HIPK1 (homeodomain interacting protein kinase 1)
- HIVEP2 (HIVEP zinc finger 2)
- HKDC1 (hexokinase domain containing 1)
- ING2 (inhibitor of growth family member 2)
- ISG20L2 (interferon stimulated exonuclease gene 20 like 2)
- JOSD1 (Josephin domain containing 1)
- JUN (Jun proto-oncogene, AP-1 transcription factor subunit)
- KANK2 (KN motif and ankyrin repeat domains 2)
- KLF5 (KLF transcription factor 5)
- LIMCH1 (LIM and calponin homology domains 1)
- LMTK2 (lemur tail kinase 2)
- MCL1 (MCL1 apoptosis regulator, BCL2 family member)
- MCM10 (minichromosome maintenance 10 replication initiation factor)
- MCOLN1 (mucolipin TRP cation channel 1)
- MIDN (midnolin)
- MYBL2 (MYB proto-oncogene like 2)
- MYC (MYC proto-oncogene, bHLH transcription factor)
- MYPOP (Myb related transcription factor, partner of profilin)
- NDE1 (nudE neurodevelopment protein 1)
- NEK2 (NIMA related kinase 2)
- NFE2L1 (NFE2 like bZIP transcription factor 1)
- NIFK (nucleolar protein interacting with the FHA domain of MKI67)
- NOC3L (NOC3 like DNA replication regulator)
- ODC1 (ornithine decarboxylase 1)
- ONECUT3 (one cut homeobox 3)
- OSBPL1A (oxysterol binding protein like 1A)
- OSGIN1 (oxidative stress induced growth inhibitor 1)
- PDCD11 (programmed cell death 11)
- PDLIM2 (PDZ and LIM domain 2)
- PHF13 (PHD finger protein 13)
- PLIN2 (perilipin 2)
- PLK2 (polo like kinase 2)
- POFUT2 (protein O-fucosyltransferase 2)
- POLQ (DNA polymerase theta)
- PPL (periplakin)
- PPP1R15B (protein phosphatase 1 regulatory subunit 15B)
- PPRC1 (PPARG related coactivator 1)
- R3HDM4 (R3H domain containing 4)
- RBM28 (RNA binding motif protein 28)
- RBM41 (RNA binding motif protein 41)
- RCL1 (RNA terminal phosphate cyclase like 1)
- RGPD5 (RANBP2 like and GRIP domain containing 5)
- RGPD8 (RANBP2 like and GRIP domain containing 8)
- RLIM (ring finger protein, LIM domain interacting)
- RNF145 (ring finger protein 145)
- RNF8 (ring finger protein 8)
- RPS19BP1 (ribosomal protein S19 binding protein 1)
- RRM2 (ribonucleotide reductase regulatory subunit M2)
- RRP36 (ribosomal RNA processing 36)
- S100PBP (S100P binding protein)
- SCARA3 (scavenger receptor class A member 3)
- SDC1 (syndecan 1)
- SENP2 (SUMO specific peptidase 2)
- SESN2 (sestrin 2)
- SHC4 (SHC adaptor protein 4)
- SINHCAF (SIN3-HDAC complex associated factor)
- SIRT7 (sirtuin 7)
- SNX8 (sorting nexin 8)
- SOX4 (SRY-box transcription factor 4)
- SP3 (Sp3 transcription factor)
- SREBF1 (sterol regulatory element binding transcription factor 1)
- SRFBP1 (serum response factor binding protein 1)
- ST3GAL1 (ST3 beta-galactoside alpha-2,3-sialyltransferase 1)
- STK17A (serine/threonine kinase 17a)
- SUN2 (Sad1 and UNC84 domain containing 2)
- SUSD1 (sushi domain containing 1)
- SYTL3 (synaptotagmin like 3)
- TACC1 (transforming acidic coiled-coil containing protein 1)
- TAF1D (TATA-box binding protein associated factor, RNA polymerase I subunit D)
- TCEANC2 (transcription elongation factor A N-terminal and central domain containing 2)
- TCTN3 (tectonic family member 3)
- TNFAIP1 (TNF alpha induced protein 1)
- TRAF7 (TNF receptor associated factor 7)
- TRIM23 (tripartite motif containing 23)
- TRIM35 (tripartite motif containing 35)
- TSNARE1 (t-SNARE domain containing 1)
- UHMK1 (U2AF homology motif kinase 1)
- USP37 (ubiquitin specific peptidase 37)
- UTP11 (UTP11 small subunit processome component)
- VHL (von Hippel-Lindau tumor suppressor)
- WDR46 (WD repeat domain 46)
- YY1AP1 (YY1 associated protein 1)
- ZC3H12C (zinc finger CCCH-type containing 12C)
- ZDHHC5 (zDHHC palmitoyltransferase 5)
- ZFAND2A (zinc finger AN1-type containing 2A)
- ZFAND5 (zinc finger AN1-type containing 5)
- ZFP62 (ZFP62 zinc finger protein)
- ZIC2 (Zic family zinc finger 2)
- ZKSCAN1 (zinc finger with KRAB and SCAN domains 1)
- ZNF273 (zinc finger protein 273)
- ZNF337 (zinc finger protein 337)
- ZNF362 (zinc finger protein 362)
- ZNF428 (zinc finger protein 428)
- ZNF518A (zinc finger protein 518A)
- ZNF768 (zinc finger protein 768)
- ZNF770 (zinc finger protein 770)
- ZNF791 (zinc finger protein 791)
- ZSCAN5A (zinc finger and SCAN domain containing 5A)
